Cell-essential genes in SU.86.86
Homo sapiens, BioGRID ORCS

Genes with a Scaled Bayesian Factor (BF) greater than 0 were identified as fitness genes (hits) for this cell line in this CRISPR screen. The modified BAGEL analysis computed gene-level BFs by the sgRNAs by averaging them instead of summing them. A 5% FDR threshold was used.

Cells: SU.86.86 (Pancreatic Ductal Adenocarcinoma Cell Line)
Setup: Timecourse, 14 Days
Phenotype: cell proliferation
Library: Human CRISPR Library v.1.1 (CRISPRn, knockout, Cas9)
Format: Pool, negative selection
Genes scored: 17995
Analysis: BAGEL
Hit criterion: Score.1 (Bayes Factor) > 0.0
Study: Behan FM (2019), PMID 30971826

Hits (1186):
LCE1E, RPL32, YARS1, SRP19, RPS3, TOP2A, PHB2, POLR2B, IGBP1, LSM3, SS18L2, TRAPPC3, YRDC, NUTF2, CCNK, HNRNPK, WDR77, RUVBL2, DARS1, CIAO3, VCP, UBL5, UBE2I, UBA52, TUBB,
THOC2, SRP54, SNRPG, SNRPF, SNRPE, SNRPD3, SNRPD1, SNRPA1, SMU1, SMC5, SF3B5, SF3B3, SF3B6, SBDS, SARS1, RRM1, RPS4X, RPS28, RPS23, RPS21, RPS20, RPS18, RPS15A, RPS15, RPS14,
RPS12, RPS11, RPL7, RPL5, RPL37A, RPL34, RPL31, RPL3, RPL27A, RPL23, RPL21, RPL19, RPL17, RPL15, RPL12, RPA3, RPA1, RGPD6, RBMX, RAN, PSMD6, PSMD3, PSMD11, PSMC3, PSMB3,
PSMA6, PSMA3, PSMA2, PRPF38A, POLR2G, POLR2F, POLR2A, POLD1, PLK1, PHB1, PELO, PCNA, NPIPA5, SNU13, NEDD8, NCBP2, NCBP1, NARS1, MED6, MAK16, KIF11, IARS1, H2BC9, H2BC7, GYPE,
GTPBP4, EIF4A3, EIF1AX, DHDDS, CSE1L, CDK1, CDC27, CCT6A, BCL2L2-PABPN1, BANF1, ATP6V1A, ATP6V0C, RANGAP1, TIMM13, DYNC1I2, EEF2, XAB2, LSM2, SACM1L, RPSA, RPL18A, RPL24, PSMB4, SPC25, FAU,
INTS11, PRELID3B, ATP2A2, RPL8, CRNKL1, ANAPC10, RPL11, RPL13, CCT8, CKAP5, PPIL2, DDX6, POLR3A, PUF60, MED4, KAT8, POLR1F, SNRPB2, SART3, DBR1, PSMG4, AQR, RPL36, VPS25, KRAS,
CTDP1, PSMA5, RBX1, MFAP1, NAPA, LSM7, PSMD2, RPS19, SRSF3, HMGCS1, ABCE1, GINS4, IPO11, RPL22, RPS8, GGPS1, SRSF1, TSR2, INTS9, PSMD12, HINFP, GINS1, GTF2B, SRSF2, UFD1,
UBTF, MAD2L1, CHMP2A, MED11, MAT2A, SEC13, POLR2K, MYC, MED22, CDK9, AURKB, CPSF3, WEE1, MCM7, RRN3, QARS1, PSMA7, NEDD1, NUP133, CDC23, PCYT1A, CLP1, KRTAP9-4, PRPF4, PPP1R10,
COPB2, RPL26, RCC1, CTCF, RTF2, YJU2, WDR33, RPL30, SF3B4, RSL24D1, SF1, U2AF1, GNL3, BUB3, H2BC3, EFTUD2, EIF3B, POLR2H, KIF4A, XRCC6, PRPF19, ECD, TRAPPC8, SEC61A1, CCT4,
RPL10A, DDX39B, SNW1, LTO1, SF3A3, PSMB1, SNUPN, PRPF31, EFL1, POLR3K, DNM2, PSMB2, MARS1, ERH, ARL2, ALG2, NOP58, RPL7A, NUP155, EIF3A, VPS28, NAA38, LSM5, ATR, PFDN6,
NIFK, CCT3, RPL23A, MCM3AP, FAM86B1, ALG1L1P, FBXO5, EIF3D, SPC24, ILF3, DTL, PAFAH1B1, PPP1R12A, KIF23, THOC5, SCAP, CDC20, H2BC4, GSPT1, EXOSC2, ESPL1, BIRC5, GINS2, ATP6V1B2, LSM4,
NSMCE3, TUBA1B, SPOUT1, RPAP1, ABCF1, CDC16, KANSL2, SAMM50, ATP6V0D1, POLR2C, PRMT1, RPA2, NSL1, POLR2E, RPF2, NSMCE2, POLR2D, SNRNP200, COPB1, RPLP1, EPRS1, NUP88, SCD, LAS1L, NSF,
ACTR2, EXOSC6, TNPO3, SMC4, RPL6, CDC7, TRMT112, KANSL3, CHEK1, SMC1A, CHMP6, PRAMEF6, SMC6, RPL35, SUPT16H, YBX1, RIOK1, PMF1-BGLAP, BRF2, NVL, TTC1, KRTAP5-10, TICRR, RSL1D1, UBE2M,
H2BC15, LCE2A, TOP3A, PRPF38B, SNRPD2, RAD51, RBM14, OGT, PSMC4, PRMT5, SNAPC4, DHX15, RPS7, CDT1, RRS1, NAT10, NOP16, ENY2, GTF2E2, TAF6, DUT, GTF2A2, EIF2S3, ISCU, DHX8,
MIS12, NUP214, MED31, SDE2, POLR3B, GPN1, EIF2B2, NPLOC4, CDC123, USP39, ZWINT, PSMB6, CDC37, DDX47, DDX54, UPF2, BUD31, COPG1, TONSL, TSG101, DENR, DAD1, SNAP23, PPP2R3C, GMPPB,
ORC6, CDC45, PMF1, PCBP2, PPWD1, DTYMK, TBC1D3F, ACTR10, EIF2B3, MDN1, H2AC14, ARHGEF7, UBA1, PSMC6, PWP2, EIF2B4, SEM1, SOD1, RACGAP1, INCENP, RPS13, RPS24, EIF4A1, ERCC3, PRIM1,
PMPCA, ARPC4, PAK1IP1, CMPK1, SNAPC3, INTS7, PIK3C3, BRD4, CNOT3, TRAPPC2, SNAPC1, KPNB1, RACK1, PRAMEF5, RNF113A, NUDT21, RPL38, KARS1, DDX20, CDC42, GPN2, MTREX, MCM2, BCAS2, RRP9,
SNRNP35, DDX5, CCNA2, DDB1, RPL36A, TUBA1C, TARS1, RCL1, NSA2, MED28, EIF4E, DHX37, EIF5B, CCND1, HAUS1, KIN, MCM6, TIPARP, RPLP2, ANAPC1, DKC1, HEATR1, AARS1, MED30, GNL2,
LARS1, POLR2I, ARMC7, TAF1, PSMD4, RPL18, COPA, PSMD14, TXNL4A, RPS9, PSMD1, EIF3I, CDC73, KIF18A, PRPF40A, CLTC, MED27, COPS6, NUF2, H2BC11, ANAPC2, ATP6V1E1, GPX4, RPS27A, CRCP,
ELL, RPL14, ANKLE2, SRSF7, FARSB, TFIP11, SNRNP25, GMPS, ARIH1, SNAPC2, TUT1, SNRNP27, PSMB7, URI1, RMP24, SF3A2, IMP3, ICE1, KCMF1, FDX2, EXOSC3, NUP107, AHCTF1, TOPBP1, ATP6V1C1,
XPO1, PREB, PRPF8, PSMD13, NKAP, PRELID1, RFC5, CHCHD4, IMP4, UXT, DDX10, COPZ1, PCID2, USP5, TUBG1, LLPH, WDR82, PTPN23, SGO1, CFAP298, PSMG3, PPP2R1A, DHFR, DIMT1, SMC2,
TRAPPC1, WDR3, TBL3, TPR, RABGGTB, PDCD7, ATP6V1G1, METAP2, CARS1, PES1, POMP, CDC5L, ZNHIT2, COPS2, VARS1, RBM17, UBE2D3, INTS4, PPP1R8, NRF1, RPS2, XRCC5, H3C14, ELOC, ACTB,
POLR2L, RPL27, CHERP, TUBGCP3, ABT1, RPL4, ALDOA, POLR1B, SLU7, UTP15, TUBGCP2, SF3A1, RUVBL1, PRR13, PKMYT1, CPSF4, POM121C, GEMIN8, RPS5, CCT7, WDR12, RPP38, PWP1, TXNL4B, POLA2,
MYH9, PFDN2, DHX9, ARCN1, CDK11A, CSNK2B, PHAX, NUS1, TRIM49D1, WDR70, UBAP1, HAUS7, BAP1, MPHOSPH10, GBF1, SDAD1, CWC22, ACTL6A, RNF4, NUP205, RPS6, EIF3F, PLGLB2, NOP56, CFL1,
MBTPS1, RHEB, SCFD1, RRM2, RFC3, PPP1CB, RBBP4, CACTIN, EXOSC9, RPLP0, SEC61G, IFITM3, MBTPS2, INTS2, CENPK, RPL13A, CENPM, CENPW, SAE1, UTP20, SUPT6H, BCL2L1, FARSA, CHAF1B, BUD23,
CCT2, CPSF2, WDR43, HNRNPC, THOC3, CDK6, CLNS1A, CDC6, GRB2, BTAF1, TEX10, NAA15, POLA1, NOL6, MTBP, LTV1, DDX41, STX18, NUBP1, SSU72, SREBF1, GGTLC2, SNRPB, PRPF18, DONSON,
COPS5, WDR1, DR1, EIF2B5, CHAF1A, DDX18, UBB, SSX4, ACOX1, MCRS1, RPL7L1, USP17L5, NOL9, NSMCE4A, RAP1B, TUT7, AAMP, NIP7, H3C13, TOMM20, PAM16, MASTL, UBA2, ISG20L2, UBE2N,
POLR3C, BMS1, SPCS3, DCTN3, USPL1, VIRMA, RPL35A, FUBP1, ALYREF, SYMPK, GTF2E1, INTS6, DMAP1, RPAP2, HAUS6, TUBGCP4, RRP12, HTATSF1, MFN2, UTP11, ZBTB35, HAUS4, SMG6, DYNC1H1, PSMA4,
EXOC3, NOL7, LSG1, NPAT, DDX59, MZT1, THOC7, H2BC13, NOM1, PLK4, CNOT7, DDOST, U2AF2, NUP50, DSTN, TNPO1, NAA50, PSMA1, POLE2, KRTAP5-11, TAF10, RBM25, TPX2, ALG11, TXN,
SSRP1, ZNG1A, INTS10, MED20, PPP4C, POP5, RAE1, RFC2, RAMAC, PGGT1B, EXOSC4, VCY, SPDL1, ZNF207, PRKRA, EFR3A, TRNT1, UTP25, ZC3H8, MED17, NUDT4, RRP7A, RHOQ, MCM5, NOL10,
CRIPTO, NUP160, FOSL1, MED1, TARDBP, TRAPPC5, SF3B2, NRDE2, SRRT, CENPE, EWSR1, RNGTT, CFLAR, NUCLEOLIN, HMGCR, LSM11, LCE1F, PSMB5, RASA4, RAB18, SNRNP70, WARS1, CENPI, HCFC1, CSTF3,
ATP6V1D, PIP5K1A, KRTAP9-6, CYB5B, RIOK2, ZCCHC9, WDR75, SAP30BP, NOPCHAP1, NMD3, HBS1L, POLR1C, RAC1, AP2M1, KRTAP4-11, ACTR3, HNRNPL, HMGA1, USP37, KRTAP5-6, CENPC, TRIM49, NGDN, AKIRIN2, EIF2S2,
ANAPC4, CCT5, RPP14, RINT1, LIMS3, ISY1, BRIX1, RPF1, PRC1, GPKOW, CHMP7, RTEL1, TBCB, ZNF830, TCOF1, TTC27, RRP15, FSAF1, INTS8, ABCB7, RBBP5, KRTAP4-2, ATP6V1H, WDR5, CAPZB,
PSMC1, UBA6, SFPQ, POTEJ, TFRC, POTEI, NDC1, SRP9, GTF2F2, BRF1, ATP6AP2, EAPP, BUB1B, PDRG1, NSMCE1, RPL28, FAR2, VCX2, MEPCE, HNRNPH1, HMGB1, RBM8A, EIF2S1, POLD3, H2AC17,
DHX16, DUXA, SNX13, SIN3A, PRP4K, DSN1, ATP6V1F, U2SURP, FAM32A, KANSL1, RNF103-CHMP3, RNMT, PPAN, SRPRA, DHX36, GARS1, TBCD, CRCT1, NUP153, RFC4, NUP43, AFG3L2, H2BC21, SRSF11, MCM4,
DHFR2, NLE1, STRAP, CSNK1A1, GUK1, DNAAF10, INTS3, PCBP1, PKN2, WDR18, NOL8, ORC1, PISD, METTL14, NAA10, TUBGCP5, DPPA3, ARPP19, SRP68, ATRIP, RPS16, GNL3L, PPIAL4G, TMA16, DDX52,
ZNF574, RAD1, ARPC3, BUB1, SRBD1, COX7B, PPP1R11, DEFB129, ESS2, SON, EIF1AD, CEBPZ, PTPN11, SUCLA2, TTK, SMG1, COX20, GABPB1, INTS12, WDR36, TMEM258, RBM28, DHX33, HNRNPM, FNTA,
LSM6, POLR1A, TLK2, DSCR4, CLSPN, SETD1A, DOCK5, ZMAT2, NFYC, PNO1, SF3B1, FIP1L1, TCEAL7, UBE2L3, RIC1, MTMR2, SKP1, USP8, NCAPH2, TRAPPC11, POLE, SAP18, POLR3F, NUP42, TCP1,
PPP1R2, SINHCAF, EXOSC7, KRR1, LCE1A, CYB5R4, VRK1, YAE1, HAUS3, PSMG1, RWDD4, DNAJC17, AP2S1, RBM22, ABCD1, UBR4, EIF3CL, LUC7L3, EIF4ENIF1, NXF2, RBMX2, XRN2, DPH3, POLR3E, RABGGTA,
MCM3, PABPN1, EIF5, ELAC2, EXOSC5, GTF2F1, C19orf53, MED14, TMEM183A, DDX23, RFPL4A, ERVW-1, TGS1, LDHA, BNIP1, POLR1H, RAD21, RAB10, POLR3G, EXOSC8, TOP1, SKIC8, NIPBL, NCAPG, HYPK,
HUS1, LYRM4, DNTTIP2, FCGR1A, DDX46, TIMM44, GSTA5, HAUS2, OSGEP, NCKAP1, SHOC2, MED10, TIMELESS, FKBP1A, EXOC2, GRPEL1, ECT2, PPP1CA, TSEN2, LIMS4, MRPS10, SKA2, MED9, SBNO1, GPN3,
RBBP6, ELOB, PPIL4, TAF12, NFYB, PSMD7, DGCR8, REDIC1, GTF3C1, PGD, ZNF285, UBE2H, TAF7, RNPS1, BCAP31, CDK7, MSL1, PSMC2, RPAIN, ST3GAL6, DCP2, EIF3C, HAUS8, HEPN1, ACTG1,
NUDC, USP36, ZNF407, DNAJC11, DDX56, RAB6A, MCM10, LCE2D, SLC7A6OS, BRAP, ZBTB11, IGLON5, CCNH, PGAM4, THOC1, MED19, URB2, YKT6, EIF5AL1, PTPA, MED18, HGS, BCLAF1, PRPF6, IZUMO2,
MMS22L, AKR1B15, NOP14, NRBP1, KCNC3, KRTAP5-8, IK, ATP5MF, NOC4L, ACSL3, DDX51, PPP4R2, GEMIN5, ATL2, ADSS2, PRPF3, USP10, NOC2L, RPS10, COIL, ARGLU1, SRCAP, BUD13, RNF145, GLRX,
ZNG1C, DDX21, ZNF706, TRRAP, SYF2, TERF1, DROSHA, CINP, SKA1, TRIAP1, ATP5MG, DCTN2, RTF1, SPDYE1, NOP10, GGTLC1, ZNF486, LCE2C, BBS5, UTP23, ARF1, SDHC, MRPS12, INTS1, CYFIP1,
TIMM9, INTS13, KLF3, TOMM22, KRT81, ZNF141, UTP6, IMPDH2, MAGOH, WWTR1, SLF2, BANP, NUP98, SNAPC5, GOSR2, DDX24, WBP11, EIF6, GAB4, TAF13, H2BC12, GMNN, UBE2V1, CDK12, PDPK1,
FAM50A, SART1, DEXI, PIK3R4, INTS15, AFG2B, POP7, CHMP3, AURKA, CMTR1, LGALS9, DCTN5, RPAP3, TIMCC, RMP64, YPEL5, RPL36AL, SMARCA5, RGS13, TDG, GTF2A1, PTDSS1, MATR3, DAP, H2BC6,
SLC35B1, AK6, PRKACA, PTPN20, ISY1-RAB43, MAX, EDC4, YIPF3, KRT86, ZNF98, E2F6
